Organism: Homo sapiens
Source: Enrichr library RNAseq Automatic GEO Signatures Human
Set type: genes differentially expressed between conditions of a GEO RNA-seq study

Up-regulated or higher (250):
ABCD1, ABI3BP, AC004556.1, AC093724.2, ACOX1, ACOX3, ACSM4, AFF3, AGAP2, AGL, ALAS1, ALG2, AMIGO1, ANKH, ANO10, AP2A1, AP3B1, ARHGAP15, ARMC10, ARMC7, ARPIN-AP3S2, ASAH2, ASPHD2, ATP13A1, ATP6V1F,
ATP9B, BORCS6, BST2, C1orf216, C1orf226, C5orf24, C5orf46, C6orf62, CANT1, CANX, CCDC106, CCDC163, CCDC71L, CCDC85C, CCZ1, CD163L1, CDH20, CDKN2A, CDKN2B, CLDN12, CLIC2, CLN3, CLSTN3, COPG2, COQ5,
COX11, CPPED1, CRIPT, CTSC, DAP, DBN1, DCAF4, DDRGK1, DECR2, DGAT1, DIP2B, DNASE1L1, ECE2, EIF2AK1, EIF3K, ELL2, EMILIN2, EOGT, EOLA2, EPHA2, EPHA4, ESRRA, FAF2, FIBP, FIS1,
FKBP10, FOXF1, FRG1CP, FTL, FURIN, GBP3, GCNT2, GDPD1, GFUS, GMIP, GPANK1, GPRC5A, GPS1, GRK4, GSTZ1, GYG1, HDAC8, HINT1, HOXB13, HRCT1, HSD17B1, IFI27L2, IFI44, IFITM3, IL6,
INPP5K, ISOC2, ITPRIP, KCND2, KCTD10, KCTD2, KIAA1217, LAMA3, LNX2, LPIN2, LRBA, LRIF1, LRPAP1, LTBR, LY96, LYPLA2, MAPKAPK3, MCRIP2P1, MEIS2, METTL27, MFSD11, MIER2, MMP14, MOCOS, MSI2,
MTX1, NAA60, NAAA, NACC2, NAPA, NBDY, NBPF1, NCDN, NDST3, NDUFB11, NEU1, NLRP1, NOS1AP, NPC1, NPLOC4, NRBP1, NRN1, ORAI1, OTUB2, PAPPA2, PCDH1, PCGF2, PDE10A, PDGFA, PDLIM1,
PDLIM4, PEDS1-UBE2V1, PERP, PEX16, PGD, PGRMC2, PITX1, PLBD2, PNMA8A, POMZP3, PORCN, PQBP1, PRDX6, PRKCE, PRKG1, PROSER2, PTPN14, PTPRG, PTPRK, PYGB, RAB32, RCN1, RFXANK, RHOBTB3, RHOF,
RIGI, RMC1, RNF14, RNF187, RP11-345P4.6, RP11-456N14.6, RP11-577H5.5, RPL36AL, RPS2, SELENOW, SEMA3A, SEMA3F, SHC1, SHROOM3, SIL1, SIPA1L1, SIPA1L3, SLC18B1, SLC20A2, SLC22A5, SLC2A8, SLC35B2, SLC39A4, SLC39A9, SLC3A2,
SLC45A4, SLC6A15, SLC7A11, SNAP47, SNCA, SNF8, SP2, SPATC1L, SPATS2, SPRED3, SREBF1, SRGAP2D, STARD3, STARD4, SUMF2, SUPT6H, TBC1D7, TENM3, TEX264, THOC5, TIPARP, TLL1, TMED1, TMEM141, TMEM161A,
TMEM167B, TMEM87A, TMLHE, TNFSF9, TOMM7, TPST1, TRAM1L1, TRAPPC5, TRIM37, TSLIG1, TSPAN14, TSPAN17, TUNAR, UBE2Q1, UFC1, UNC45A, UROS, VAMP8, VAT1, VPS16, WLS, WWP1, ZNF232, ZNF804A, ZSCAN31

Down-regulated or lower (250):
ACACB, ACSM3, ACSS1, ACTRT3, ADAMTS15, ADRA1B, AKR1E2, ALDH5A1, AMH, ANKLE1, ANKRD2, ANKRD36BP2, ARHGAP44, ARHGEF25, ARHGEF7, ATL1, ATOH8, BEX1, BHMT2, BMPER, BMPR1B, BMS1P2, C14orf132, C6orf132, CA8,
CABP4, CAMK2N1, CAND2, CAP2, CAPS2, CCDC74B, CCL28, CD38, CDC16, CDH4, CDK20, CDR1, CEP43, CH507-236L23.2, CH507-338C24.2, CHD3, CIB2, CLEC4M, COL3A1, COL6A2, COX7A1, CRIP1, CSRP2, CTC1, CYTL1,
DEPDC7, DOCK8, DOK3, DRC8, DSC2, DSC3, DSP, DTX3, EBF3, ECHDC3, EMILIN1, ENTPD3, EPB41L1, ESRP2, F3, FAM120C, FAM50B, FAM81A, FBLN1, FBLN7, FBXO27, FBXO39, FGF1, FILIP1, FLG,
FOXD4L5, FXYD6, GALM, GALNT8, GIMAP5, GNAZ, GPAT2, GPER1, GPRASP1, GPRASP2, GPRASP3, GRAMD2B, GRIK5, GRK3, GSTT2B, GXYLT2, HELB, HMSD, HNMT, HR, HSD17B7P2, HSPB6, IFT122, IGSF3, IHO1,
IL17RB, IL1R1, ITM2A, ITM2C, ITPRIPL1, KBTBD11, KCNB2, KCNJ12, KCNQ3, KCNS3, KHDRBS3, KLF8, LARGE1, LDLRAD2, LIAT1, LITAF, LLNLR-285B5.1, LPAR4, LRFN1, LRP4, LRRC2, LRRC61, MAP3K7CL, MAP6, MARCKS,
MARCKSL1P2, MGMT, MITD1, MPP2, MRPL23, MT1L, MTND1P23, MYOM2, NAP1L2, NECAB1, NEIL2, NEMP2, NEURL1B, NNAT, NPIPB3, NT5M, OTUD7A, PABPC5, PARP15, PBX1, PCSK1, PDZRN3, PGM5, PIK3AP1, PLAAT3,
PLCXD3, PLEKHA7, PLEKHG3, PM20D2, PRKD1, PRRX1, PTPRU, RAB15, RAB9B, RAI2, RASEF, RBM24, RDH5, RGL3, RGS16, RNASEL, RNF144A, RNF157, RNLS, RP11-12A20.6, RP11-12A20.7, RP11-291L22.9, RP11-350J20.9, RP11-434D12.1, RP11-55J15.2,
SCARA3, SCN4B, SCUBE2, SH2D4A, SLC22A17, SLC38A5, SLC49A3, SLIT3, SLITRK4, SMAD9, SMG1P1, SMG1P3, SOX11, SOX17, SPINT2, SPTLC3, SQOR, SSR4P1, SSTR1, STK32B, SULT2A1, TBC1D2B, TBX1, TCEAL7, TGFA,
TGFBR3, THRB, TLCD4, TMEM121B, TMEM123, TMEM200B, TMOD2, TNC, TRIM6, TRIML2, TSPYL5, TSSC2, TUB, USP32P2, WDFY2, WDR17, WWC1, XKR5, ZBED10P, ZFP30, ZFP57, ZIK1, ZNF253, ZNF300P1, ZNF347,
ZNF354C, ZNF382, ZNF43, ZNF430, ZNF439, ZNF468, ZNF540, ZNF568, ZNF578, ZNF607, ZNF626, ZNF660, ZNF675, ZNF681, ZNF682, ZNF717, ZNF726, ZNF730, ZNF736, ZNF826P, ZNF829, ZNF85, ZNF876P, ZNF90, ZNF93

Gene list: Multi-Omics Huvec Tibetan Han GSE145774 1
Study: GSE145774
